Gene set: CP21R7_NCI-H2122
Species: Homo sapiens
Database: Harmonizome dataset Tahoe Therapeutics Tahoe 100M Perturbation Atlas
Description: CP21R7 perturbation in NCI-H2122 cell line (Tahoe Therapeutics)
Set type: drug perturbation
Association: gene-drug perturbation associations by differential expression of gene following drug perturbation
Measurement: gene expression by RNA-seq

Increased expression (100):
- LAMB3 (laminin subunit beta 3)
- GRB10 (growth factor receptor bound protein 10)
- MYO1E (myosin IE)
- ITGA2 (integrin subunit alpha 2)
- BACE2 (beta-secretase 2)
- PDE4D (phosphodiesterase 4D)
- HSP90B1 (heat shock protein 90 beta family member 1)
- IGF1R (insulin like growth factor 1 receptor)
- KYNU (kynureninase)
- DDX60 (DExD/H-box helicase 60)
- NPEPPS (aminopeptidase puromycin sensitive)
- PARD3 (par-3 family cell polarity regulator)
- MAST4 (microtubule associated serine/threonine kinase family member 4)
- NEBL (nebulette)
- ANXA2 (annexin A2)
- BZW1 (basic leucine zipper and W2 domains 1)
- RBM47 (RNA binding motif protein 47)
- SMOC1 (SPARC related modular calcium binding 1)
- ASPH (aspartate beta-hydroxylase)
- DSCAM (DS cell adhesion molecule)
- MGAT5 (alpha-1,6-mannosylglycoprotein 6-beta-N-acetylglucosaminyltransferase)
- EGFR (epidermal growth factor receptor)
- TXNRD1 (thioredoxin reductase 1)
- ERRFI1 (ERBB receptor feedback inhibitor 1)
- LAMC2 (laminin subunit gamma 2)
- SMURF1 (SMAD specific E3 ubiquitin protein ligase 1)
- MAGI2 (membrane associated guanylate kinase, WW and PDZ domain containing 2)
- PTPN12 (protein tyrosine phosphatase non-receptor type 12)
- RSAD2 (radical S-adenosyl methionine domain containing 2)
- SAMD9 (sterile alpha motif domain containing 9)
- SAMD4A (sterile alpha motif domain containing 4A)
- CNOT2 (CCR4-NOT transcription complex subunit 2)
- RGS6 (regulator of G protein signaling 6)
- AHNAK (AHNAK nucleoprotein)
- UBE2H (ubiquitin conjugating enzyme E2 H)
- LAMA4 (laminin subunit alpha 4)
- MXD1 (MAX dimerization protein 1)
- SVIL (supervillin)
- B4GALT5 (beta-1,4-galactosyltransferase 5)
- LMO7 (LIM domain 7)
- WARS1 (tryptophanyl-tRNA synthetase 1)
- BTG1 (BTG anti-proliferation factor 1)
- ANXA1 (annexin A1)
- ERO1A (endoplasmic reticulum oxidoreductase 1 alpha)
- SYNE2 (spectrin repeat containing nuclear envelope protein 2)
- LOC112694756 (uncharaterized LOC112694756)
- RAB10 (RAB10, member RAS oncogene family)
- LDHA (lactate dehydrogenase A)
- CCL5 (C-C motif chemokine ligand 5)
- DOCK5 (dedicator of cytokinesis 5)
- LIMCH1 (LIM and calponin homology domains 1)
- SMAD3 (SMAD family member 3)
- ANKRD17 (ankyrin repeat domain 17)
- HERC4 (HECT and RLD domain containing E3 ubiquitin protein ligase 4)
- MYOF (myoferlin)
- EXT1 (exostosin glycosyltransferase 1)
- DTNA (dystrobrevin alpha)
- CLTC (clathrin heavy chain)
- ITCH (itchy E3 ubiquitin protein ligase)
- P4HA1 (prolyl 4-hydroxylase subunit alpha 1)
- EPS8 (EGFR pathway substrate 8, signaling adaptor)
- STAT1 (signal transducer and activator of transcription 1)
- CEACAM6 (CEA cell adhesion molecule 6)
- RIGI (RNA sensor RIG-I)
- CYP1B1 (cytochrome P450 family 1 subfamily B member 1)
- PRELID2 (PRELI domain containing 2)
- CDCP1 (CUB domain containing protein 1)
- CEACAM5 (CEA cell adhesion molecule 5)
- DSG2 (desmoglein 2)
- KIF5B (kinesin family member 5B)
- NT5C2 (5'-nucleotidase, cytosolic II)
- CEP350 (centrosomal protein 350)
- MAML3 (mastermind like transcriptional coactivator 3)
- MRPS6 (mitochondrial ribosomal protein S6)
- HOOK3 (hook microtubule tethering protein 3)
- PLAUR (plasminogen activator, urokinase receptor)
- TSC22D2 (TSC22 domain family member 2)
- NCOA3 (nuclear receptor coactivator 3)
- MYH9 (myosin heavy chain 9)
- ABL2 (ABL proto-oncogene 2, non-receptor tyrosine kinase)
- OGA (O-GlcNAcase)
- HNRNPC (heterogeneous nuclear ribonucleoprotein C)
- F3 (coagulation factor III, tissue factor)
- MUC13 (mucin 13, cell surface associated)
- ZMYND8 (zinc finger MYND-type containing 8)
- GOLGB1 (golgin B1)
- PDIA3 (protein disulfide isomerase family A member 3)
- NAMPT (nicotinamide phosphoribosyltransferase)
- IQGAP1 (IQ motif containing GTPase activating protein 1)
- ITGB1 (integrin subunit beta 1)
- BMAL2 (basic helix-loop-helix ARNT like 2)
- NEDD4L (NEDD4 like E3 ubiquitin protein ligase)
- GBE1 (1,4-alpha-glucan branching enzyme 1)
- AKAP13 (A-kinase anchoring protein 13)
- DSPP (dentin sialophosphoprotein)
- KMT2C (lysine methyltransferase 2C)
- ZMYM2 (zinc finger MYM-type containing 2)
- CHST15 (carbohydrate sulfotransferase 15)
- MARCHF7 (membrane associated ring-CH-type finger 7)
- SLIT2 (slit guidance ligand 2)

Decreased expression (100):
AKAP12, GAPDH, IFIH1, STAT6, SLC38A1, RPL35A, SPAG9, TPT1, SERPINE1, RAB7A, S100A6, NALF1, TRIO, IGFBP3, DLG1, RPLP0, RPL15, PPFIBP1, POTEF, RPS12, RPL28, EIF1, ACSL3, RPS16, TPM4,
RPL12, PTPRD, RPL37, PHLDA1, RAB6A, RPS20, MRTFA, TMSB10, RPL37A, P4HB, EIF3A, XPR1, RPS25, TAF1D, TANC1, GNL2, PLCB1, ANKHD1, HLA-A, NRG1, HSP90AA1, COG5, RHOA, RPS19, PAPOLA,
S100A9, CAPN2, THOC2, STC1, UBC, GNAS, REV3L, RPLP2, CHORDC1, COPA, WSB1, CUL3, SLMAP, RPS6, RPL36, RPS8, VIM, MARCHF6, MORC3, KMT2E, RPS24, RPS27A, FAT1, ZCCHC7, CREBBP,
RPL11, RNF145, DST, PTMA, STK17A, RUNX1, GPC6, PRKCA, TAX1BP1, FRMD5, PTK2, RPS3, PRRC2C, PABPC1, FNDC3A, FTL, RPL26, TAS2R14, PJA2, MBD5, USP34, BIRC6, ROCK2, RTN4, KDM2A
